Gene list: acute myocardial infarction DOID-9408 mouse GSE775 sample 1005
Species: Mus musculus
Database: Enrichr library Disease Perturbations from GEO
Study: GSE775
Set type: genes differentially expressed in disease samples or models against controls
Resource: http://www.ncbi.nlm.nih.gov/geo/

Up-regulated or higher (434):
Acadl, Acadm, Ackr3, Acot13, Acsl1, Acta1, Actb, Actg1, Actn4, Actr3, Acyp2, Ahnak, Aifm1, Akr1a1, Alas1, Aldh1a1, Aldoa, Angptl2, Ankrd1, Anxa1, Anxa2, Aox1, Apoe, App, Arf4,
Arhgdia, Arih1, Arpc4, Atp1a1, Atp1b3, Atp2a2, Atp5c1-ps, Atp5f1e, Atp5if1, Atp5mj, Atp5po, Atp6v0c, Atp6v1d, Atp6v1g1, Atxn10, B2m, BC094435, Bgn, Bhlhe40, Bmi1, Bnip3, C1qa, C1qc, C3, C4a,
Calm1, Calu, Capns1, Casq1, Cavin3, Ccl21a, Ccl9, Ccn2, Cct8, Cd164, Cd34, Cd63, Cd74, Cd93, Cdh13, Cdh2, Cebpb, Cebpd, Cfh, Cfhr1, Cfhr4, Cfl1, Chd4, Chpt1, Cisd1,
Cited2, Ckb, Ckmt2, Clic4, Cltc, Cog6, Col15a1, Col1a1, Col1a2, Col3a1, Col4a1, Col4a2, Col5a2, Col6a1, Col6a2, Col6a3, Comt, Copb2, Cox17, Cox6a1, Cox7a1, Cox7a2, Cp, Cpe, Crtap,
Cs, Csnk1g2, Cst3, Ctbp1, Ctnnb1, Ctsb, Ctsl, Ctss, Ctsz, Cyb5a, Dazap2, Dcn, Dipk2a, Dnaaf10, Dsp, Dstn, Dusp1, Dynll1, Dynll2, Eef1a1, Eef2, Eid1, Eif1, Eif3m, Eif4a2,
Eif4a3, Elob, Emp1, Eno1b, Ephx1, Ephx2, Erh, Esd, F2r, Fam120a, Fam162a, Fbln1, Fbln2, Fhl1, Fkbp1a, Fkbp5, Fkbp9, Flot1, Fmo1, Fstl1, Fth1, Ftl1-ps2, Gabarap, Gas1, Gas6,
Gatd3a, Gbp7, Gdf15, Gdi1, Git1, Gja1, Cycs, Gm11353, Gm11847, Gm6570, Gnai2, Gng5, Gpc1, Gpi1, Gpx3, Gpx4, Grk5, Gsn, Gstp1, Gyg1, H2-Aa, H2-D1, H2-K2, H2-Q7, H2az1,
H3f3a, H3f3b, Hif1a, Hint1, Hk1, Hnrnph1, Hprt1, Hspa5, Hspa8, Hspb8, Hspd1, Hypk, Dap, Id2, Ifitm3, Igfbp6, Igkv6-23, Il6st, Islr, Itgb1, Itm2b, Bri3, Itm2c, Ivns1abp, Jpt1, Jtb,
Jund, Kif5b, Lamp1, Lamp2, Laptm4a, Lats2, Lclat1, Ldha, Dld, Lgals1, Lgmn, Limk1, Lmna, Lpp, Lrp1, Lrrc58, Ltbp4, Lum, Ly6a, Ly6e, Lyz2, Maf1, Map1lc3a, Marchf5, Marcks,
Mb, Mbnl1, Mef2d, Mfap5, Mgp, Micos10, Mid1ip1, Mmp12, Mmp14, Morf4l1, Morf4l2, Mpc2, Mprip, Mrpl13, Mrps34, Msn, Myadm, Myh7, Myh9, Myom1, Ndfip1, Ndufa13, Ndufa2, Ndufb3, Ndufs1,
Ndufs3, Ndufv2, Nek7, Nfe2l1, Nfkb1, Nisch, Nop10, Npm1, Nppa, Nppb, Nptn, Nrap, Nrdc, Nrp1, Nsa2, Oaz2, Ogn, Pabpc1, Paip2, Park7, Pcbp1, Pcolce, Pcyox1, Pdcd5, Pde4dip,
Pdha1, Pdia3, Pfkl, Pgam1, Pgk1, Pkig, Pkm, Pkp2, Plk3, Plpp1, Pls3, Pmpcb, Pnp, Pnrc2, Postn, Ppa2, Ppia, Ppic, Ppp1cb, Ppp2r5a, Prdx1, Prdx5, Pkd2, Psma3, Psma4,
Psma6, Psmb5, Psmb6, Psme4, Ptma, Ptms, Ptp4a2, Pygm, Qki, Rab11a, Rab18, Rab5a, Rabac1, Rac1, Rad21, Ran, Rap1gap, Rarres2, Rars2, Rbm3, Rbp1, Rcan1, Reep5, Rela, Rgs2,
Rhob, Rhoq, Rnf11, Rpl10, Rpl10a, Rpl13, Rpl19, Rpl21, Rpl22l1, Rpl27a-ps4, Rpl3, Rpl34, Rpl36, Rpl5, Rpl6, Rpl7, Rplp1, Rps11, Rps16-ps2, Rps19, Rps26, Rps27a, Rps27rt, Rps3a1, Rps5,
Rps7, Rpsa-ps10, Rtn4, Rtraf, S100a11, S100a6, Sar1b, Sat1, Scx, Septin7, Serinc3, Serpina3g, Serpina3n, Serpinb6a, Serping1, Serpinh1, Sgcg, Spp1, Sh3bgr, Shroom3, Skp1, Slc12a2, Slc8a1, Slirp, Slmap,
Smad1, Snrk, Sod1, Sparc, Sparcl1, Sptbn1, Sspn, Ssr3, Strn3, Suclg1, Sumo1, Svil, Sypl1, Tagln2, Tcf12, Tcf4, Timm13, Timm17a, Tmco1, Tmed10, Tmed3, Tmem119, Tmem123, Tmem126a, Tmem176b,
Tmod3, Tmsb10, Tmsb4x, Tns2, Tomm7, Tpm4, Tpp1, Tprg1l, Trak1, Trak2, Tram1, Trp53inp2, Tsc22d1, Tspan7, Tspyl4, Tuba1a, Tuba1b, Twf2, Txn1, Ubc, Ube2g1, Ube2n, Ubl3, Ubl5, Ugt1a10,
Ulk2, Unc50, Uqcrh, Vps29, Wfs1, Wnk1, Ywhaz, Zfand6

Down-regulated or lower (166):
Ogdh, Ndufa9, Rpl37a, Ppif, Sqstm1, Ndufb2, Ckm, Psmb2, Ndufb9, Idh2, Sorbs1, Ggta1, Acads, Cox6a2, Sesn1, Hdlbp, Rrad, Tnnc1, Kdg4, Rpl28, Cox5b, Rps6, Hibadh, Hopx, Ank1,
Hdgf, Uqcrb, Rpl41, Ca14, Mgst3, Fh1, Tpi1, Ube2l3, Ly6c1, Myl3, Eef1d, Acot1, Tradd, Igtp, Irgm2, Zmiz2, Epn2, Dnaja3, Pxmp2, Pdhb, 2210016L21Rik, Anxa5, Hadhb, Rnf10, Pfkm,
Pdk4, Nav2, Pgm2, Sprr1b, Ces1d, Stx4a, Mrpl3, Rab11b, Cavin2, Timm23, Hsd17b10, Phpt1, Hba-a1, Alad, Ndufa3, Myzap, Psmd7, Ndufa7, Suclg2, Phyh, GM19491, Ndufv1, Sdhc, Rps2, Zwint,
Ndufb5, Fmc1, Aamp, Ndufs2, Cyc1, Ndufs6, Iigp1, Slc25a20, Ndufab1, Rpl23a, Hbb-b1, Rps10, Ech1, Gm10221, BC004004, Pnpla2, Eef1a2, Tuba1c, Vps51, Lpl, Myl2, Aco2, Ak1, Mdh2, Crat,
Myh6, Hbb-b2, Oga, Ndufb7, Frmd5, Atp5mk, Saraf, Plekhb2, Ldb3, Hadh, Ivd, Hsdl2, Ndufc1, Pip4k2c, Sdhb, Eno3, Eci2, Grcc10, Fkbp4, Ndufa5, Acot7, Ndufa8, Gys1, Vcp, Trim28,
Dmpk, Eci1, Tbc1d10a, Mybpc3, Nnt, Ssrp1, Mt1, Ubb, Slc25a4, Gpam, Mrpl43, Ybx1, Herpud1, Akr7a5, Ptgds, Mlycd, Gstk1, Hrc, Cox7b, Gm15772, Retreg1, Coq9, Zfp36, Ptp4a3, Rnf167,
Btg2, Mtch2, Rbm38, Acaa2, Abcc3, Tnni3, Cox7c, Fbxo6, Uqcrc2, Hba-a2, Ctsd, Uqcc1, Gabarapl1, Hap1, Acss1, Uqcrq
